Gene list: CPC010 HA1E 6H-trichostatin a-10.0
Species: Homo sapiens
Database: Enrichr library LINCS L1000 Chem Pert
Set type: genes differentially expressed after treatment with a drug or compound
Resource: https://clue.io/

Up-regulated or higher (57):
- ABR (ABR activator of RhoGEF and GTPase)
- AK2 (adenylate kinase 2)
- AMZ2 (archaelysin family metallopeptidase 2)
- ANKRA2 (ankyrin repeat family A member 2)
- ANXA11 (annexin A11)
- APBA1 (amyloid beta precursor protein binding family A member 1)
- APBB2 (amyloid beta precursor protein binding family B member 2)
- APEH (acylaminoacyl-peptide hydrolase)
- APOE (apolipoprotein E)
- ASGR2 (asialoglycoprotein receptor 2)
- ATF5 (activating transcription factor 5)
- BATF (basic leucine zipper ATF-like transcription factor)
- BAX (BCL2 associated X, apoptosis regulator)
- C1QA (complement C1q A chain)
- C1QB (complement C1q B chain)
- CCDC144A (coiled-coil domain containing 144A)
- CCNA1 (cyclin A1)
- CD3E (CD3 epsilon subunit of T-cell receptor complex)
- CHRDL1 (chordin like 1)
- COPS7B (COP9 signalosome subunit 7B)
- CRISP1 (cysteine rich secretory protein 1)
- CUEDC1 (CUE domain containing 1)
- CYP51A1 (cytochrome P450 family 51 subfamily A member 1)
- DECR2 (2,4-dienoyl-CoA reductase 2)
- DHRS12 (dehydrogenase/reductase 12)
- DNAH3 (dynein axonemal heavy chain 3)
- DRD1 (dopamine receptor D1)
- DSG2 (desmoglein 2)
- ELK1 (ETS transcription factor ELK1)
- ENPP1 (ectonucleotide pyrophosphatase/phosphodiesterase 1)
- EPB41L1 (erythrocyte membrane protein band 4.1 like 1)
- ETAA1 (ETAA1 activator of ATR kinase)
- FERMT2 (FERM domain containing kindlin 2)
- GOLGA1 (golgin A1)
- GRK5 (G protein-coupled receptor kinase 5)
- GRK6 (G protein-coupled receptor kinase 6)
- HERC6 (HECT and RLD domain containing E3 ubiquitin protein ligase family member 6)
- HMOX2 (heme oxygenase 2)
- IL22RA1 (interleukin 22 receptor subunit alpha 1)
- IRS1 (insulin receptor substrate 1)
- ITGB4 (integrin subunit beta 4)
- KDM6A (lysine demethylase 6A)
- LOC100287483
- MCOLN1 (mucolipin TRP cation channel 1)
- NAXD (NAD(P)HX dehydratase)
- P2RY2 (purinergic receptor P2Y2)
- PLS1 (plastin 1)
- PRKCQ (protein kinase C theta)
- PRKD3 (protein kinase D3)
- PROS1 (protein S)
- PTPRC (protein tyrosine phosphatase receptor type C)
- RAB3GAP2 (RAB3 GTPase activating non-catalytic protein subunit 2)
- RETREG2 (reticulophagy regulator family member 2)
- STX1A (syntaxin 1A)
- TEDC2 (tubulin epsilon and delta complex 2)
- TMEM97 (transmembrane protein 97)
- ZNF586 (zinc finger protein 586)

Down-regulated or lower (49):
- RPL18 (ribosomal protein L18)
- CCHCR1 (coiled-coil alpha-helical rod protein 1)
- ARID5B (AT-rich interaction domain 5B)
- NQO2 (N-ribosyldihydronicotinamide:quinone dehydrogenase 2)
- PRX (periaxin)
- ASMTL-AS1 (ASMTL antisense RNA 1)
- SLC22A1 (solute carrier family 22 member 1)
- MAPKAPK2 (MAPK activated protein kinase 2)
- JMJD6 (jumonji domain containing 6, arginine demethylase and lysine hydroxylase)
- CAPZB (capping actin protein of muscle Z-line subunit beta)
- CD3G (CD3 gamma subunit of T-cell receptor complex)
- PPP1R14B (protein phosphatase 1 regulatory inhibitor subunit 14B)
- PCM1 (pericentriolar material 1)
- GPRASP3 (G protein-coupled receptor associated sorting protein family member 3)
- RBM12B (RNA binding motif protein 12B)
- CALY (calcyon neuron specific vesicular protein)
- CASP3 (caspase 3)
- ADCY2 (adenylate cyclase 2)
- PKLR (pyruvate kinase L/R)
- ACTR2 (actin related protein 2)
- CYP2A7P1 (cytochrome P450 family 2 subfamily A member 7 pseudogene 1)
- GET1 (guided entry of tail-anchored proteins factor 1)
- NUSAP1 (nucleolar and spindle associated protein 1)
- AHR (aryl hydrocarbon receptor)
- GDI2 (GDP dissociation inhibitor 2)
- ATP6V0C (ATPase H+ transporting V0 subunit c)
- PODXL (podocalyxin like)
- FAM149B1 (family with sequence similarity 149 member B1)
- SSTR3 (somatostatin receptor 3)
- NUS1P3 (NUS1 pseudogene 3)
- ELAVL1 (ELAV like RNA binding protein 1)
- IFNA14 (interferon alpha 14)
- BRD4 (bromodomain containing 4)
- ATP2A3 (ATPase sarcoplasmic/endoplasmic reticulum Ca2+ transporting 3)
- TP53BP1 (tumor protein p53 binding protein 1)
- SOX11 (SRY-box transcription factor 11)
- SPN (sialophorin)
- DDX3X (DEAD-box helicase 3 X-linked)
- CD28 (CD28 molecule)
- DAXX (death domain associated protein)
- SIKE1 (suppressor of IKBKE 1)
- BBS4 (Bardet-Biedl syndrome 4)
- RECK (reversion inducing cysteine rich protein with kazal motifs)
- FDFT1 (farnesyl-diphosphate farnesyltransferase 1)
- ATP2C1 (ATPase secretory pathway Ca2+ transporting 1)
- BCR (BCR activator of RhoGEF and GTPase)
- TMCO1 (transmembrane and coiled-coil domains 1)
- SH3BP5 (SH3 domain binding protein 5)
- KLHL22 (kelch like family member 22)
